Gene set: AA-99-PN83_0.01uM
Species: Homo sapiens
Database: Harmonizome dataset NIBR DRUG-seq U2OS MoA Box Gene Expression Profiles
Description: Dose=0.01uM, 4-[[(7~{r})-8-Cyclopentyl-7-Ethyl-5-Methyl-6-Oxidanylidene-7~{h}-Pteridin-2-Yl]-Methyl-Amino]-3-Methoxy-~{n}-(1-Methylpiperidin-4-Yl)benzamide (Novartis, 118288050)
Link: https://pubchem.ncbi.nlm.nih.gov/compound/118288050
Set type: drug perturbation
Association: gene-drug perturbation associations by differential expression of gene following drug perturbation
Measurement: gene expression by RNA-seq

Increased expression (10):
MED25 ALLC RPLP2 RPS2 RPL14 RRP9 RPS28 FKBP1A PYY APRT
